Organism: Homo sapiens
Source: Enrichr library LINCS L1000 Chem Pert
Set type: genes differentially expressed after treatment with a drug or compound
Resource: https://clue.io/

Up-regulated or higher (155):
A2M, AAMDC, ABCG1, ABCG2, ABLIM1, ACOT7, ACTR6, ADCY9, ADGRF5, ADH1B, AGT, AKR1B10, AKR1C1, AKR1C2, AKR1C3, ALDOC, AREG, ASAH1, ASMTL, ATF3, AVPI1, BAMBI, BLVRB, BTG2, CCNA1,
CDH1, CDKN1A, CES1, CFD, CHGB, CITED2, CPD, CPT1A, CREM, CSTA, CTR9, CXADR, CYP26B1, DDX10, DGAT1, DHRS2, DNAJB1, DNAJC12, DUSP5, DUSP6, EDNRB, EGR1, ELOB, EMP2, EPHX1,
EZR, FBXO2, FOS, FOSB, FRZB, G6PD, GDF15, GLUL, GM2A, GNS, GRK5, H1-2, H2AC6, H2BC5, HERC5, HES1, HOOK2, HSPA1A, IFI27, IFI44L, IFI6, IFIT1, INSR, ISG15, ISYNA1,
ITM2A, JAG1, JARID2, JUND, KIF2C, KIF5C, KLHL24, LGMN, LIPA, LOC100272216, LTA4H, MAN1A1, MAN2B1, MAPT, METRN, MICA, MMP11, MTUS1, MX1, NDNF, NEAT1, NEBL, NHERF1, NQO1, NQO2,
OAT, OLFM1, PDCD4, PDPK1, PEG10, PLA2G15, PMAIP1, POLG2, POLR1D, PRDX2, PRKAR2B, PSPH, PTGDS, RAB11FIP1, RAP1GAP, REEP1, REL, RGS2, RHOB, RIMS3, RPS6KA1, RTN3, S100A14, SAT1, SELENOP,
SEPHS2, SEPTIN10, SF1, SHC1, SKIC2, SLC25A4, SLC27A6, SLC2A3, SNAP25, SOX4, SQSTM1, SRD5A1, STAT1, STN1, STXBP1, SULT1A1, TENT5A, THBD, TOB1, TPD52, TSPAN13, TSPAN7, TUBB2A, TYROBP, UBE4A,
VPS28, WFS1, ZDHHC11, ZFP36, ZNF331

Down-regulated or lower (211):
FNDC3B, MARCKS, UBE2J1, COL4A2, COL6A1, SLC16A1, HDGFL3, CALB1, TYMS, CRYAB, DOCK10, XBP1, RIPK2, TNFAIP2, TLCD3A, CCNA2, EFS, DRAM1, SEMA3C, GNG11, SPAG4, SDC2, MAL, CALML5, HOXB6,
NMI, COL9A3, SMYD2, ITGB5, SALL1, FHL2, TNFAIP6, NNT, IGHM, MME, CAPG, ACSL1, APOBEC3B, ATXN1, DEK, UBE2C, BHLHE41, MSMB, DCTD, SUV39H1, CDH6, MBNL2, IGLJ3, IFNGR2, YBX3,
RCN1, PAX8, SLC16A3, UFC1, YWHAE, HNRNPDL, GBP1, HOXA10, CAPN2, COL1A2, ATP2C1, MICALL1, PDE10A, TRAF1, MGAM, MAP4K4, ZEB1, ROBO1, CKAP4, FBN1, GYPC, ENC1, RRAS2, KCNJ16, HOXB2,
LOX, EMP3, TLE4, AMIGO2, HDDC2, VEGFA, ACAT2, MRPS16, MBNL1, ZHX2, PDGFA, ALCAM, SLC25A37, CDK4, HNRNPH3, LYPD1, PSMB8, COL5A2, RAD23B, NSMAF, PLK1, PGM1, ANXA1, FIS1, NR3C1,
CD200, PTX3, PLPP3, EFEMP1, SORBS3, KCNMA1, NFKBIA, ZBTB38, SUMO3, CBFB, MLLT11, CD44, ADAM12, APOL1, DPYSL3, MAFF, PEA15, SPOCK1, BIRC5, PTGIS, AOC1, RBPMS, ASPM, TNS3, SAMD4A,
CBR3, S100A6, IL7R, ACTN1, IGL, MOK, IDO1, KIF20A, XPO7, FOSL1, BIN1, TFPI2, LMNB1, MEIS2, LOXL1, HDGF, EMX2, CDH2, NBN, SCRN1, CD58, SPRY2, CRYBG1, STAT6, RIN2,
PDGFC, IRS2, TP53I3, STK32B, BASP1, NIBAN1, PSAT1, CHST2, TGFB1I1, PLAU, CFI, RNH1, WT1, WNT5B, TEAD4, MDK, IGFBP5, ECPAS, TCEAL4, SENP6, GBE1, ZWINT, C6orf62, VCAN, PLBD1,
HOXB7, ABCC4, ANP32B, PLOD2, KLK11, FSTL1, COL6A2, CFLAR, S100A2, PDZK1IP1, TPM1, P3H2, CA12, ATXN10, TUSC3, IFRD2, CCL2, SMAGP, KRT18, IGHD, OXTR, PRSS23, BCLAF1, NNMT, PLTP,
GALNT7, FKBP11, FZD7, CDC42EP3, CDKN2A, AK4, LOXL2, TNFRSF11B, AQP9, IFI16, PLCB1

Set: LJP008 HA1E 24H-pracinostat-10
